Organism: Homo sapiens
Source: Harmonizome dataset LINCS L1000 CMAP Signatures of Differentially Expressed Genes for Small Molecules
Set type: small molecule perturbation
Association: gene-small molecule associations by differential expression of gene following small molecule perturbation
Measurement: gene expression by L1000 assay

Increased expression (68):
- 1060P11.3
- ALCAM (activated leukocyte cell adhesion molecule)
- ALDH1A1 (aldehyde dehydrogenase 1 family member A1)
- ANK2 (ankyrin 2)
- ANK3 (ankyrin 3)
- ARID5B (AT-rich interaction domain 5B)
- ASCL1 (achaete-scute family bHLH transcription factor 1)
- BAALC (BAALC binder of MAP3K1 and KLF4)
- BCL2 (BCL2 apoptosis regulator)
- BEX1 (brain expressed X-linked 1)
- BHLHE41 (basic helix-loop-helix family member e41)
- BTG1 (BTG anti-proliferation factor 1)
- CALB1 (calbindin 1)
- CARMIL1 (capping protein regulator and myosin 1 linker 1)
- CCR2 (C-C motif chemokine receptor 2)
- CHN1 (chimerin 1)
- CLGN (calmegin)
- CSGALNACT1 (chondroitin sulfate N-acetylgalactosaminyltransferase 1)
- CST1 (cystatin SN)
- CYP1B1 (cytochrome P450 family 1 subfamily B member 1)
- DIXDC1 (DIX domain containing 1)
- DLK1 (delta like non-canonical Notch ligand 1)
- DNAJC6 (DnaJ heat shock protein family (Hsp40) member C6)
- DPYSL3 (dihydropyrimidinase like 3)
- ETV1 (ETS variant transcription factor 1)
- GLUL (glutamate-ammonia ligase)
- GNAI1 (G protein subunit alpha i1)
- GPATCH8 (G-patch domain containing 8)
- GPD1L (glycerol-3-phosphate dehydrogenase 1 like)
- GULP1 (GULP PTB domain containing engulfment adaptor 1)
- HEPH (hephaestin)
- HMGCS2 (3-hydroxy-3-methylglutaryl-CoA synthase 2)
- HSPA6 (heat shock protein family A (Hsp70) member 6)
- ID4 (inhibitor of DNA binding 4)
- IL7R (interleukin 7 receptor)
- KIF5C (kinesin family member 5C)
- KRT81 (keratin 81)
- MAGEA3 (MAGE family member A3)
- MAP7 (microtubule associated protein 7)
- MARCKS (myristoylated alanine rich protein kinase C substrate)
- MATN2 (matrilin 2)
- MMP12 (matrix metallopeptidase 12)
- MSMB (microseminoprotein beta)
- MYB (MYB proto-oncogene, transcription factor)
- MYCL (MYCL proto-oncogene, bHLH transcription factor)
- MYH11 (myosin heavy chain 11)
- MYLK (myosin light chain kinase)
- NEBL (nebulette)
- NR3C1 (nuclear receptor subfamily 3 group C member 1)
- NTRK2 (neurotrophic receptor tyrosine kinase 2)
- PAN2 (poly(A) specific ribonuclease subunit PAN2)
- PDCD4 (programmed cell death 4)
- PDE10A (phosphodiesterase 10A)
- PDK4 (pyruvate dehydrogenase kinase 4)
- PSD3 (pleckstrin and Sec7 domain containing 3)
- PSMB8 (proteasome 20S subunit beta 8)
- RARRES1 (retinoic acid receptor responder 1)
- S100P (S100 calcium binding protein P)
- SFRP1 (secreted frizzled related protein 1)
- SLC38A1 (solute carrier family 38 member 1)
- SPOCK1 (SPARC (osteonectin), cwcv and kazal like domains proteoglycan 1)
- SYNM (synemin)
- TF (transferrin)
- TGFBR2 (transforming growth factor beta receptor 2)
- TOX3 (TOX high mobility group box family member 3)
- TSPAN8 (tetraspanin 8)
- VCAN (versican)
- WNT5A (Wnt family member 5A)

Decreased expression (40):
- ACD (ACD shelterin complex subunit and telomerase recruitment factor)
- ADRB2 (adrenoceptor beta 2)
- AKR7A2 (aldo-keto reductase family 7 member A2)
- AKR7A3 (aldo-keto reductase family 7 member A3)
- ASPH (aspartate beta-hydroxylase)
- ASPN (asporin)
- CAMK2N1 (calcium/calmodulin dependent protein kinase II inhibitor 1)
- CCND2 (cyclin D2)
- CDC42 (cell division cycle 42)
- ECM1 (extracellular matrix protein 1)
- G0S2 (G0/G1 switch 2)
- GNAS (GNAS complex locus)
- HAMP (hepcidin antimicrobial peptide)
- HIRA (histone cell cycle regulator)
- IGKC (immunoglobulin kappa constant)
- IGL (immunoglobulin lambda locus)
- ITM2A (integral membrane protein 2A)
- JCHAIN (joining chain of multimeric IgA and IgM)
- LSM5 (LSM5 homolog, U6 small nuclear RNA and mRNA degradation associated)
- LTF (lactotransferrin)
- LY6E (lymphocyte antigen 6 family member E)
- MMP9 (matrix metallopeptidase 9)
- NBL1 (NBL1, DAN family BMP antagonist)
- NFIC (nuclear factor I C)
- NR4A2 (nuclear receptor subfamily 4 group A member 2)
- NXN (nucleoredoxin)
- PEG10 (paternally expressed 10)
- PHLDA2 (pleckstrin homology like domain family A member 2)
- POLR2L (RNA polymerase II, I and III subunit L)
- PTPRC (protein tyrosine phosphatase receptor type C)
- PXDN (peroxidasin)
- SATB1 (SATB homeobox 1)
- SMURF2 (SMAD specific E3 ubiquitin protein ligase 2)
- SPON2 (spondin 2)
- TOB1 (transducer of ERBB2, 1)
- TXN (thioredoxin)
- TYROBP (transmembrane immune signaling adaptor TYROBP)
- UFM1 (ubiquitin fold modifier 1)
- UGDH (UDP-glucose 6-dehydrogenase)
- XIST (X inactive specific transcript)

Gene list: BRD-K54997624_BYL719_MCF7_3_h_3.33_um
